# CPC015 PHH 24H-brazilin-10.0

Organism: Homo sapiens
Source: Enrichr library LINCS L1000 Chem Pert
Set type: genes differentially expressed after treatment with a drug or compound
Resource: https://clue.io/

Up-regulated or higher (57):
ADAMTS8, ADRA1A, AFF1, ALOX5AP, ALX3, ANKRD36BP2, APOE, ARID4B, ARSD, ATP2A3, BSPRY, CACNA1I, CALD1, CAST, CBLB, CCP110, CEP104, COL10A1, CREG1, CSF2RA, DDX31, DEPTOR, DICER1, DNAAF2, DVL1,
FNBP1, HADHA, HEATR1, HSP90B1, IDH3B, IER3, IPO7, KERA, KHDRBS1, KHDRBS2, LHX1, LMO4, MELK, MPC2, MYCBP, NPR2, NPY, NR0B1, NUBP2, OLFML2B, P2RY2, PHGDH, PPP1CB, PTK2B, PTPRC,
REG1CP, RGS10, SYTL2, TAX1BP1, UBE3B, VIPAS39, ZNF586

Down-regulated or lower (76):
- ACO2 (aconitase 2)
- ADA (adenosine deaminase)
- ADAMTS8 (ADAM metallopeptidase with thrombospondin type 1 motif 8)
- AHSP (alpha hemoglobin stabilizing protein)
- ANXA11 (annexin A11)
- APOE (apolipoprotein E)
- ARID5B (AT-rich interaction domain 5B)
- ARTN (artemin)
- ASCL1 (achaete-scute family bHLH transcription factor 1)
- ATP5ME (ATP synthase membrane subunit e)
- ATP6V0E2 (ATPase H+ transporting V0 subunit e2)
- ATP7A (ATPase copper transporting alpha)
- B3GNT3 (UDP-GlcNAc:betaGal beta-1,3-N-acetylglucosaminyltransferase 3)
- BNC2 (basonuclin zinc finger protein 2)
- BTBD3 (BTB domain containing 3)
- C14orf93 (chromosome 14 open reading frame 93)
- CACYBP (calcyclin binding protein)
- CASP2 (caspase 2)
- CCL18 (C-C motif chemokine ligand 18)
- CD164 (CD164 molecule)
- CD320 (CD320 molecule)
- CD8B (CD8 subunit beta)
- CDK1 (cyclin dependent kinase 1)
- CDSN (corneodesmosin)
- CEP135 (centrosomal protein 135)
- CEP83 (centrosomal protein 83)
- CHD3 (chromodomain helicase DNA binding protein 3)
- CHL1 (cell adhesion molecule L1 like)
- CHN2 (chimerin 2)
- CSTF1 (cleavage stimulation factor subunit 1)
- DCK (deoxycytidine kinase)
- DPYSL4 (dihydropyrimidinase like 4)
- EIF1 (eukaryotic translation initiation factor 1)
- EMX1 (empty spiracles homeobox 1)
- ERG (ETS transcription factor ERG)
- ETHE1 (ETHE1 persulfide dioxygenase)
- FAM120A (family with sequence similarity 120 member A)
- FAM184A (family with sequence similarity 184 member A)
- FERMT2 (FERM domain containing kindlin 2)
- GCAT (glycine C-acetyltransferase)
- GHITM (growth hormone inducible transmembrane protein)
- GM2A (ganglioside GM2 activator)
- GNG5 (G protein subunit gamma 5)
- ILK (integrin linked kinase)
- INVS (inversin)
- KDM4C (lysine demethylase 4C)
- KIR3DX1 (killer cell immunoglobulin like receptor, three Ig domains X1 (pseudogene))
- KPNA3 (karyopherin subunit alpha 3)
- NAXD (NAD(P)HX dehydratase)
- PAICS (phosphoribosylaminoimidazole carboxylase and phosphoribosylaminoimidazolesuccinocarboxamide synthase)
- PDPK1 (3-phosphoinositide dependent protein kinase 1)
- PHKB (phosphorylase kinase regulatory subunit beta)
- PIK3R3 (phosphoinositide-3-kinase regulatory subunit 3)
- PLSCR1 (phospholipid scramblase 1)
- PPP2R3C (protein phosphatase 2 regulatory subunit B''gamma)
- PRKAR1A (protein kinase cAMP-dependent type I regulatory subunit alpha)
- PRKAR1B (protein kinase cAMP-dependent type I regulatory subunit beta)
- PYGL (glycogen phosphorylase L)
- RASA1 (RAS p21 protein activator 1)
- RNF34 (ring finger protein 34)
- SGF29 (SAGA complex associated factor 29)
- SHTN1 (shootin 1)
- SLC35F6 (solute carrier family 35 member F6)
- TARBP1 (tRNA guanosine 2 -O-methyltransferase TARBP1)
- TGFB1 (transforming growth factor beta 1)
- TMEM267 (transmembrane protein 267)
- TOX4 (TOX high mobility group box family member 4)
- TRAK2 (trafficking kinesin protein 2)
- USP14 (ubiquitin specific peptidase 14)
- UTP25 (UTP25 small subunit processome component)
- XBP1 (X-box binding protein 1)
- ZNF821 (zinc finger protein 821)
- ZNF83 (zinc finger protein 83)
- ZNF862 (zinc finger protein 862)
- ZSCAN2 (zinc finger and SCAN domain containing 2)
- ZWILCH (zwilch kinetochore protein)
